Organism: Homo sapiens
Source: Enrichr library LINCS L1000 Chem Pert
Set type: genes differentially expressed after treatment with a drug or compound
Resource: https://clue.io/

Up-regulated or higher (37):
- ADRA1A (adrenoceptor alpha 1A)
- AGO2 (argonaute RISC catalytic component 2)
- AKR1B1 (aldo-keto reductase family 1 member B)
- ANXA2P1 (annexin A2 pseudogene 1)
- ANXA2P2 (annexin A2 pseudogene 2)
- ATP5F1D (ATP synthase F1 subunit delta)
- ATXN2L (ataxin 2 like)
- BAHCC1 (BAH domain and coiled-coil containing 1)
- BCKDK (branched chain keto acid dehydrogenase kinase)
- BCL10 (BCL10 immune signaling adaptor)
- CAT (catalase)
- CENPS (centromere protein S)
- CETN3 (centrin 3)
- DDX60 (DExD/H-box helicase 60)
- EHBP1 (EH domain binding protein 1)
- GPATCH1 (G-patch domain containing 1)
- GTF2H2B (general transcription factor IIH subunit 2B (pseudogene))
- HNRNPAB (heterogeneous nuclear ribonucleoprotein A/B)
- IDUA (alpha-L-iduronidase)
- INTS9 (integrator complex subunit 9)
- KCND2 (potassium voltage-gated channel subfamily D member 2)
- KCND3 (potassium voltage-gated channel subfamily D member 3)
- LRPAP1 (LDL receptor related protein associated protein 1)
- MAPK1IP1L (mitogen-activated protein kinase 1 interacting protein 1 like)
- NALF2 (NALCN channel auxiliary factor 2)
- NCR1 (natural cytotoxicity triggering receptor 1)
- NOTCH1 (notch receptor 1)
- PAN2 (poly(A) specific ribonuclease subunit PAN2)
- PEA15 (proliferation and apoptosis adaptor protein 15)
- PODNL1 (podocan like 1)
- PSEN1 (presenilin 1)
- RASGRP3 (RAS guanyl releasing protein 3)
- RHOV (ras homolog family member V)
- SGF29 (SAGA complex associated factor 29)
- TRAM2 (translocation associated membrane protein 2)
- XBP1 (X-box binding protein 1)
- ZNF862 (zinc finger protein 862)

Down-regulated or lower (30):
ANK2, ANKRD10, ANO1, APOC4, APRT, ASAP3, ASGR2, ASH1L, ATG3, AURKA, BMP15, BRCA2, CASP10, CD164, CDK19, CDK6, COPS8, CTSE, DENND3, DR1, GNA11, GNAT1, KLF9, KLHL27, MIR9-1HG,
NRF1, OPA1, PDIA5, TCEA2, TDRD3

Gene list: CPC007 A549 6H-BRD-K14048378-10.0
